Organism: Mus musculus
Source: Enrichr library TF-LOF Expression from GEO
Set type: genes differentially expressed after knockdown, knockout, mutation or overexpression of the named gene
Resource: http://www.ncbi.nlm.nih.gov/geo/

Up-regulated or higher (181):
Enah, Krt6b, Ccl11, Pnpla7, Sprr2d, Ppat, Tacr3, Oaz3, 1110059E24Rik, C230037E05RIK, Ntm, Wdfy4, Slc23a2, 4933407C09Rik, D630024D03Rik, Rbp7, Sf3a1, Mrm2, Eri2, Kl, C1d, Pde7b, BG067771, Prkaa2, B3galt2,
Bche, Tc2n, Miat, Paqr9, Rad51ap1, Ms4a6d, 3830403N18Rik, Ptprc, Nt5el, Zfp597, Mkln1, Igk, Nufip2, Acyp2, Strbp, Agtpbp1, Zmym4, Rexo5, Cmc1, BG068086, Zc2hc1b, BG068545, BM196783, Ccr2, Ogfrl1,
Gm13999, Mrgpra1, Hpgd, Cycs, Papss2, AW986533, Rem1, Phf1, Zfp260, Rnf144a, Rab36, Exoc4, Trim66, Brd3os, Marcks, Snx16, Yae1d1, Sema4b, Selenop, Dcaf17, Bnip3l, Dcaf8l, BB474896, Mapk1ip1, Ehd4,
Bivm, 4930456A14Rik, Hacd4, Ric8a, Tcaim, Met, Mug2, Sytl2, Dennd6a, 1435129_AT, Cacul1, Snhg1, Nr1i2, Gper1, Clec4a2, Fpr2, Speg, Scaper, Gria2, AV271189, Pik3cg, Nkiras1, Manba, Phka1, Clec4a3,
Mef2b, Hk3, Tmed2, Cd72, Clec4n, Setd4, AA416453, Lpar4, Rgs3, C030040A22Rik, Sprr2a2, Tbx20, S100pbp, Hipk2, Ntrk2, Tspan8, Cenpk, Pde7a, Nf1, 4930414F18Rik, Chrnb3, Fzd8, Rest, Aifm2, Lgi2,
Eif5b, Morc2b, 4930413G21Rik, Pkia, Klhl13, Fbxl18, Chchd10, 1444222_X_AT, Grm4, Acta2, Ccl9, Prss45, Tnfsf10, Unc93b1, Ppargc1a, Vps29, Slc4a4, Pheta2, Zwint, Meis1, Myh7, BB526799, Ttc14, Zfp277, Trgv3,
Rnf150, Abcc5, AW990527, Ankib1, Grip1, Vps13a, AW495288, BG068491, Sorbs1, Endog, Rbm20, BM238390, Rras2, BB771238, Dcun1d5, Abhd18, Plod2, Hsp90aa1, 6330582A15Rik, Prlr, A330033J07Rik, BG074974, Sdhaf3, Tsga10, AU022616,
Gipr, Slc22a12, Scart1, Lrr1, Ccr1, Idh3a

Down-regulated or lower (244):
1420200_AT, 1444398_AT, 1444732_AT, 1700012B09Rik, 1700113H08Rik, 2810004I08Rik, 2900011L18Rik, 4833439L19Rik, 4930447C04Rik, 4930456K20Rik, 4930471G03Rik, 4930484H19Rik, 4930528A17Rik, 4930563N14Rik, 4931409D07Rik, 4933409D19Rik, 4933427D06Rik, 6030442K20Rik, 6330562C20Rik, A630035D09Rik, AA407107, Dcc, Abhd17b, Acbd6, Ackr4,
Acsl6, Actr1b, Ago1, AK017927, Aldh18a1, Aldh3b3, Allc, Ano9, Ap1b1, Arhgap31, Arhgef33, Asah2, Atg7, Atp5if1, AU022526, AU046084, AV300114, BB127590, BB204671, BB254130, BB283609, BB327336, BB523936, BB657856, BB794742,
BC004065, Bcl2l14, Bcorl1, BE627440, BE991239, BG067592, BG068923, BG069313, BG071234, BG071837, BG072987, BG075891, BG143376, BM235748, BM244399, BM245920, Bmp7, Btbd17, Btrc, C86695, Capn10, Capn15, Capzb, Cars1, Ccdc120,
Ccdc83, Cd2bp2, Cdk9, Cebpb, Cep85, Chac1, Cish, Clec2i, Cmtr2, Crb3, Ctnnb1, D16Ertd6e, D2Ertd210e, D4Ertd58e, D630004N19Rik, Dalrd3, Dcaf12, Ddhd1, Dennd2d, Dhx33, Dip2a, Dnah9, Dnase1l2, Dus3l, Edar,
Eif1ad, Elk4, Elovl1, Enkd1, Eno1b, Epsti1, Erp27, Fancc, Fanci, Farp1, Fat1, Fblim1, Fbln5, Fgf3, Fgfr2, Fuca2, Fut2, Fzd10, Gdpd3, Gid4, Gm10699, Gm15050, GM17776, Gp1bb, Gpank1,
Gpld1, Gpr45, Gpr61, Gpr75, Grin3a, Grip1os1, Gsta2, Gtf2ird1, H4c2, Hmgn1, Hs1bp3, Ier5, Igh-VJ558, Il24, Itgal, Jmjd8, Kcnc4, Kcnip2, Kcnq1ot1, Khdrbs1, Klf3, Knop1, Krt2, Krt39, Lbh,
Ldaf1, Ldlrap1, Lef1, Lfng, Lgi3, Lim2, Lyrm9, Map3k6, Mb21d2, Me3, Med8, Micu1, Minpp1, Mmd2, Mnd1, Psap, Myo1d, Ndrg1, Nhlrc2, Nrxn3, Ntn3, Oca2, Ophn1, Otud5, Phf2,
Pkp2, Pla2g1b, Pla2g3, Pla2g4b, Plb1, Plxnc1, Pogk, Ppfia3, Ppm1d, Ppp1r14b, Prdm16, Prmt9, Psmd11, Ptprf, Pttg1, Rab11fip1, Rab6b, Riox2, Rnf227, Rnf25, Rttn, Sf3b6, Shmt2, Shroom3, Slc46a1,
Slc46a2, Slc5a9, Snapc5, Spata24, Sult2a2, Swi5, Synj2, Syt6, Tac2, Tagln2, Tbx3, Thap1, Them6, Tlr12, Tmem183a, Tmem213, Tnfrsf23, Tnk2, Tnpo2, Toe1, Tom1, Tpm3, Trim2, Trim62, Trnp1,
Tsfm, Ttll9, Tubb4a, Tufm, Tyr, Ugt3a2, Vmn1r172, Vps13d, Vps16, Wdr31, Wls, Ybx3, Zfand3, Zfp185, Zfp593, Zfp652, Zfp787, Zfpm1, Zkscan6

Set: grhl3 16949565 skin lof mouse gpl1261 gds2629
Study: GDS2629
